Experiment: linc1413 experiment 101
Species: Mus musculus
Database: LncRNA2Target, expression changes after lncRNA knockdown or overexpression

Genes that go up (6):
Hps5, Cbx8, Gsk3a, 1700067K01Rik, Ly6i, Spats1

Genes that go down (2):
- Cbr4 (carbonyl reductase 4)
- Pcsk9 (proprotein convertase subtilisin/kexin type 9)
